# CPC008 A375 24H-vu0418947-2-10.0

Organism: Homo sapiens
Source: Enrichr library LINCS L1000 Chem Pert
Set type: genes differentially expressed after treatment with a drug or compound
Resource: https://clue.io/

Up-regulated or higher (160):
GAPDH, COIL, BEX4, DGCR6L, GTF2H2B, UBR5, MPC2, CEP76, KAT7, IDH3B, LAMB4, ARHGAP22, COLGALT2, UBQLN2, ABCA4, OGFOD1, DLEC1, ROBO3, BTF3P11, PATJ, AK2, IL16, DENND5B, CCKBR, PPP1CA,
FSD1, MBD3, KDM4A, JPT2, TLCD3A, BMAL1, FGF14, APEH, PAX4, CYP2R1, PLCE1, IKBKB, APOC1, PWP1, ING1, JUN, SIRT3, EPS15, ZNF512B, REEP5, PTK2B, NPBWR2, PLS1, EGR1, AURKA,
INF2, ABCA5, GRN, CCDC144A, GTF2H3, COCH, ASRGL1, CDKN2D, CEP85, NKAPD1, EHD2, KHDRBS3, C11orf71, CAP2, CRBN, ZWINT, ZXDB, CACNA1G, CCKAR, ECH1, FOXC2, GHR, NR1H2, ALG12, LOC100499177,
IPPK, GNL3L, BIRC2, KCNA10, CEP57, CREB1, ADCYAP1, CEP170, ETV2, PRY, DCUN1D4, WASHC3, UTP25, FLJ42627, CLEC16A, AKT1, SPAG7, GOLGB1, TCERG1, ARHGAP19, ABCA6, AASS, LOX, APOE, CCL25,
ELAC2, CASP6, EZH2, NPTN, PKP3, AGO2, CCND1, KAT8, ATP5F1D, ACVR1, ITGA2B, TBC1D1, BRD3OS, DCAF11, HOMER2, GRM1, FOXG1, STIMATE, CPD, NUDT21, ADSL, POU3F2, OLFML2B, VWA7, PPFIBP2,
NPHP4, MARS1, FOXRED2, NPM1, ACTL7A, ZXDC, PRCP, UBE2C, MAU2, CBLL1, PPARG, TGFB2, LSM14A, CFH, ZC3H7B, GUCY1B1, CCDC6, HNRNPAB, RHOV, JMJD7, PPFIBP1, CCDC59, ATP2B3, CST6, CDC45,
KCNJ12, FAIM, AKR1B1, APBA1, MPIG6B, ITFG2, MOCS2, DDX31, PTGES, HNRNPA3

Down-regulated or lower (97):
ADAM5, ADGRB3, ADI1, APAF1, ARHGAP25, ARHGEF40, ASB1, ATP6V1D, ATP9A, BABAM2, BAD, BBS7, BCAT1, BMP1, BNC1, C2CD2, CACNA1I, CAPN1, CAPNS1, CAPRIN1, CAPRIN2, CASKIN2, CCL5, CD86, CDH2,
CDK10, CDKL5, CDKN1A, CEP57, CLIC4, CLN3, COL4A6, COPB2, CR2, DAXX, DDR2, DEGS1, DLD, DNAJC22, DNPH1, DPY19L2P2, EAPP, EBP, ECEL1, EEF1D, EGFR, EHMT1, ENOPH1, EVA1B, FCAR,
FERMT2, FKBP4, FN1, FOXO3, GABRR2, GATA3, GFI1B, GMIP, GP2, H2AZ2, HACD3, HCN2, HFE, HIF1A, HNRNPL, HPCAL4, HPGDS, HROB, KCNN2, KDSR, LINC01565, LSR, MYL9, NPRL2, NPRL3,
OXCT1, PEBP1, PIK3R3, PSMB10, PSMG1, PTPN1, RPL23AP7, SOCS2, STAT5B, TFDP1, TIMM17B, TOR1A, ZMYM2, ZNF783, ZNF787, ZNF79, ZNF862, ZNHIT2, ZNHIT3, ZNHIT6, ZSCAN18, ZSCAN2
